Gene set: BRD-K92571446_WZ-3105_HEPG2_24_h_10_um
Species: Homo sapiens
Database: Harmonizome dataset LINCS L1000 CMAP Signatures of Differentially Expressed Genes for Small Molecules
Set type: small molecule perturbation
Association: gene-small molecule associations by differential expression of gene following small molecule perturbation
Measurement: gene expression by L1000 assay

Increased expression (134):
1060P11.3, ACKR3, ADD3, ADGRF5, AIF1, ALDH1A3, ALDH5A1, ALDH6A1, ALOX5, AMFR, ANGPTL2, ANK3, ANO1, ANXA1, APOE, AQP1, ASAH1, ATP2B1, ATP6AP1, C1orf54, CADM1, CAV1, CCL4, CCN1, CD3D,
CD4, CD84, CD9, CEP70, CERS6, CHI3L1, CKB, CLEC7A, CLU, COL1A2, COL3A1, COL6A1, COL6A3, CPM, CSRP2, CTSL, DDHD2, EGR1, ENPP2, ENPP4, EPAS1, EPHX1, EXPH5, F2R, FCER1G,
FCGR1BP, FCGR3B, FGFR4, FMO2, FOLH1, G0S2, GAA, GADD45B, GATAD1, GM2A, GPM6A, GPX3, GSN, GUCY1A1, GUK1, H1-2, H2BC4, IFI6, IFITM1, IGFBP7, IL2RG, IL7R, ISG15, ITM2A, KCNJ2,
KCNMA1, LAMP3, LDHB, LDOC1, LEF1, LGMN, LRPAP1, LTBP1, MAN2B1, MAN2B2, MME, MMP12, MMP9, MYCN, NEBL, NIBAN1, P4HTM, PCYOX1, PDIA5, PER2, PER3, PLCB4, PLVAP, POSTN, PPT1,
PROS1, PTN, PTP4A2, RCAN1, RELB, SCARB2, SELE, SERPINA1, SHANK2, SLC39A8, SPARCL1, SPP1, ST3GAL5, STC1, SULF1, TFDP2, TIMP3, TMBIM6, TMSB15A, TRBC1, TRD, TRDV3, TRPS1, TSPAN31, TSPAN4,
TSPAN7, TTC3, TUSC3, TYROBP, VTCN1, VWF, WIF1, ZNF264, ZNF91

Decreased expression (63):
AKR1B10, AMD1, ASCC3, ATP1B1, AURKA, CDC25A, CEBPA, CHEK2, CKS2, CLTA, CLTC, CSTF1, DEFA5, DNAJA1, DNAJB1, ERBB2, F2RL1, GCNT3, GLOD4, GLRX, GRWD1, HMGCS1, HMOX1, HSPA8, HSPH1,
IGF1R, IRS2, JMJD6, KRT17, LASP1, MARCKS, MELK, MGAT2, MRPS30, NET1, NFIL3, NUP62, PCNA, PLIN2, PLK1, PNP, POLE2, POU2AF1, RAE1, RANBP2, S100A6, S100P, SLC38A2, SLC7A11, SPINK1,
TCN1, TFF1, TIMM9, TLE1, TOP2A, TUBB3, TXLNA, UBE2C, UBE3C, UGT2B17, USP22, VCP, XBP1
